Enterovirus 71_8Hour_None_GSE15323
Homo sapiens, Harmonizome dataset GEO Signatures of Differentially Expressed Genes for Viral Infections

Study: GSE15323
Link: http://www.ncbi.nlm.nih.gov/geo/query/acc.cgi?acc=GSE15323
Set type: virus perturbation
Association: gene-virus associations by differential expression of gene following viral infection
Measurement: gene expression by microarray

Increased expression (300):
RPL38, HNF4G, ADM, ACHE, CEP126, NAA10, PITHD1, PELO, PARK7, PIM1, LDHA, PEX10, FOXM1, MRPL17, STAT2, WIPI2, WEE1, TPPP, KRT39, GYG1, FOXK1, AP2S1, ZFP82, SCD, GREB1,
NME1, DNER, G6PC3, TTC29, LOC100128002, SRPRB, PCP4L1, MRPS2, NDUFB5, SELENOM, PLA2G7, ZFAND5, NTN1, MARCHF1, SDHC, CR1L, IL6, HLA-DQB1, SP2, CCL2, ZDHHC15, PSMG2, MUM1, CAPNS1, SEC22C,
CITED2, C19orf48P, TMEM214, RBFOX2, KBTBD2, PRRG4, AKAP13, PROX1-AS1, BRD2, MTPAP, MAX, SLC4A4, MCMDC2, NPY2R, RHBDD2, RGS2, HAL, CBX5, CA5A, SHOC1, RHOA, TJAP1, CCN1, MGC24103, SOX21-AS1,
CFHR5, TMEM248, ABCA12, KL, RELL1, TDRD5, SIGLEC9, NDUFA6, MAGEB6, CCND2, TRIM42, NECAB1, MCUB, SH3GLB2, FRRS1, NONO, ASPN, PRADC1, TOP1, ZNF334, NDUFS7, S100A10, TCF25, PRAM1, BANF1,
AGBL2, SNTG2, ACTR1A, CCDC30, SLC9C2, ZSWIM2, PTGFR, DEF8, LOC100506236, CXCL3, SLC15A4, PCDH20, SLC44A5, LOC283475, SLC6A14, P2RY14, KCNIP3, MAPRE2, EFEMP2, LINC00529, PDE1A, LMO3, LOC339807, MTRF1L, PCP4,
DNAI7, SPMIP2, LINC00189, PCDH15, RUNX1T1, CFAP299, SERINC3, FGF11, AADACL2, RRM2, PNPLA7, VIL1, DNAH7, KDM5B, LMF1, PSME3, LOC642236, CDK4, PKIG, WDR18, JPT1, MARS1, LONP2, JCAD, FAM66C,
GRIA2, SPG21, TTC24, GPR156, NDUFS8, PDLIM7, SLC1A4, FBLN5, GRB14, KLHL12, LMNA, RFLNB, KANSL1, CD59, PSORS1C3, GFAP, CDS2, LILRB4, TIMM50, CLCA4, HSD17B7, DGCR6, MDM4, MYG1, ECHS1,
AHCY, BIRC5, DDX3X, TTC41P, MIA2, AFP, ESRRG, SH3TC2, YTHDF3, SH3GL2, ATP1A4, MGMT, LRRC37A5P, ITPA, PMS2P1, CNGA3, TUBB, HOXD12, RPS6, PDP1, CHST9, HOXC9, PPP1R3A, SSR4, RFC5,
UTP11, LOC728853, LINC00276, MLANA, DENND1B, SCNM1, TIFAB, ITGB3, UCP2, IFFO1, PCBP2, RNF148, ZNF709, EGFEM1P, SFRP4, COL6A5, ZNF365, SPPL3, SLC2A3, SSTR1, RNF185, ST6GALNAC4, TRIM68, FEM1A, C9,
DYNLL2, GLUD1, CBFB, POU6F2-AS2, CFAP70, S100B, SMARCD3, MTMR4, ZER1, SEC61A1, RFPL1S, SH2D1B, CFAP36, RBM11, PHF23, CD44, NFKBIA, TNIP1, RRAS2, TOMM22, ANKS1B, TRIM31, HTR2C, RUVBL2, ARL6IP1,
MRPS22, NAA60, MSMB, RNF186, EFEMP1, FPR2, ZFP91, POLR2H, OR7E35P, SLC35D4, GRK4, MIR205HG, ANKS6, ILRUN, APOC3, CD69, NDUFB4, ZNF358, PSMB2, NCAM2, PCNX3, SYCE1, AZU1, IKZF5, MACROD2-AS1,
MCF2L2, PPP1R15A, LOC100129603, S100A11, NLGN1, TERB2, ZNF19, SHC1, CFAP47, OGFOD1, EPHA2, PSMA1, DNAJA1P4, RAB5C, RPL29, PTX3, ZNF44, PCSK1, LINC00606, UBE2F, GSX1, PTP4A3, DANCR, CATSPERE, IRGC

Decreased expression (300):
GPBP1, CDC7, EDARADD, S100A2, TRPM6, NXPH3, HSP90AA1, CXCR4, ANP32B, DPY30, STRA13, BMS1, EIF3E, LMAN2, STUB1, PAGR1, UBL5, OR7A5, NPC2, ALDH9A1, PCM1, ZC3H15, PLAAT3, OPN1SW, TACC3,
MZT2B, FAM50A, PHF14, SNRPG, MESD, LRRC1, DNTTIP2, PCNT, METTL18, RPL22, PDYN, IL38, NDUFA12, SMAD9, FN3K, CRELD2, GAGE12I, TTTY11, NELL2, OCIAD1, IK, ATP1A1, PNN, COL3A1, BLCAP,
RPL36AL, UBE2S, GON7, TDP2, PARD3, LARP7, HAS1, ANXA2, LDHB, NME2, DYNLT3, DNAJB11, MBOAT2, RBM10, GAGE6, VPS13C, VPS13A, SLC52A2, NOTCH2NLA, SNHG6, MZT2A, ONECUT2, OR51I1, RPN2, HSPE1,
PNMA8A, RCN2, CEP290, LOC285300, MAGEF1, H2AZ1, NAE1, MTREX, APAF1, GGA1, RRAD, FAM135A, UBE2V2, CDCA7L, MMD, ANK2, CCNDBP1, DDX28, DIP2C, CLTC, CCDC73, TIMMDC1, CDK5RAP3, TMEM70, ARMC9,
NKRF, HPF1, LINC00656, RPA1, PSMD4, EPC1, SCRN1, SMC2, PDS5B, CEBPZ, IGF2R, EMB, EID1, GRIN2D, UQCRH, TRERF1, SMARCAL1, SEPTIN9, STOX2, SHC3, NRF1, TOX3, PARP2, SPAG7, DTX3L,
FOXG1, MIR17HG, NOP58, LOC153546, CNOT6, CLTB, TCF4, LOC100272216, OXCT1, RP9P, RPL3, LIMCH1, UBE2K, PDIA6, KCNH1, NDUFS4, SNX7, SERPINA1, FOXO6, KRT10, DUSP23, SLITRK3, DSG1, LOC100506271, HLTF,
GADD45GIP1, CCNE1, RBBP6, EBNA1BP2, RASSF9, MRPS9, RBX1, SS18L2, GTF2H5, LINC00326, NDUFA1, PJA2, TCEA1, CDC45, GRP, DCN, WASHC2C, DNAJA3, HYPK, RPL19, ABCB5, NOAZFP, SACS, LSM7, RANBP2,
NUDT15, RPA3, NAPG, NSUN2, RPL13A, RGS10, SCOC, BDH2, LOC100129034, RPS11, ZZEF1, ASS1, VCAN, LRIF1, MAP7D1, CTNNAL1, RIDA, MDH1, SULT1A2, PHF10, MPO, PSMC6, SF3B2, SOWAHC, GMNN,
MIA3, CHD1, PGRMC1, RPS29, SOD1, FBXO5, TOP1MT, PCNP, ANAPC10, PLCE1, CD9, ABRA, MN1, NCR1, GET1, KLRD1, CCNH, BMP10, GPR32, RBBP7, BDH1, CST7, LMO4, CCDC71L, RPF2,
TNIK, TBCA, FOXO3, NAP1L5, ZNF23, SPATA16, TPM4, COL2A1, NOSIP, LAMB1, UPF3A, RABAC1, ING2, YES1, LAMA4, SMR3B, ZNF148, NSRP1, MTIF3, CLCN3, VCP, FSTL1, CEP20, PSMA3, COX7C,
KEAP1, CTBP2, MRPS28, DEK, HES6, RRBP1, PTH2, HEBP1, OS9, PSMB6, TUT4, SNRPB2, RDH10, SNRPD2, TLE5, LOC339468, MYL6B, SCNN1D, NVL, EEF1B2, EXOSC8, HEXB, ZNF407, TMEM169, SNHG12,
UQCRQ, FTH1, IFRD1, TTN, EIF3J, ASB1, CHCHD3, DNAJC25-GNG10, HBM, PYCR2, TCEA3, SLFN11, MAGEH1, ZNF286A, SCFD1, HOOK2, NBPF14, HSPH1, CMSS1, UMOD, HYOU1, GLG1, PDE8B, RAD21, HSPB6
